# meclocycline-6637

Organism: Homo sapiens
Source: Harmonizome dataset CMAP Signatures of Differentially Expressed Genes for Small Molecules
Set type: small molecule perturbation
Association: gene-small molecule associations by differential expression of gene following small molecule perturbation
Measurement: gene expression by microarray

Increased expression (99):
- ING2 (inhibitor of growth family member 2)
- OPRPN (opiorphin prepropeptide)
- CCL18 (C-C motif chemokine ligand 18)
- MECOM (MDS1 and EVI1 complex locus)
- LCOR (ligand dependent nuclear receptor corepressor)
- ABCB6 (ATP binding cassette subfamily B member 6 (LAN blood group))
- TRA2A (transformer 2 alpha homolog)
- CHAC1 (ChaC glutathione specific gamma-glutamylcyclotransferase 1)
- RASAL2 (RAS protein activator like 2)
- ACSM1 (acyl-CoA synthetase medium chain family member 1)
- SRSF7 (serine and arginine rich splicing factor 7)
- NF1 (neurofibromin 1)
- NTNG1 (netrin G1)
- EMID1 (EMI domain containing 1)
- YWHAH-AS1 (YWHAH antisense RNA 1)
- ACHE (acetylcholinesterase (Yt blood group))
- SLC7A1 (solute carrier family 7 member 1)
- LIMD1 (LIM domain containing 1)
- PCDHGA3 (protocadherin gamma subfamily A, 3)
- HTR4 (5-hydroxytryptamine receptor 4)
- MCOLN3 (mucolipin TRP cation channel 3)
- CD300A (CD300a molecule)
- PTGER1 (prostaglandin E receptor 1)
- PGGHG (protein-glucosylgalactosylhydroxylysine glucosidase)
- FRZB (frizzled related protein)
- LMTK2 (lemur tail kinase 2)
- SCAND2P (SCAN domain containing 2 pseudogene)
- ING4 (inhibitor of growth family member 4)
- LOC157562
- SLC9A7 (solute carrier family 9 member A7)
- DGKQ (diacylglycerol kinase theta)
- C1QB (complement C1q B chain)
- BTG2 (BTG anti-proliferation factor 2)
- KCNAB1 (potassium voltage-gated channel subfamily A regulatory beta subunit 1)
- PRY (PTPN13 like Y-linked)
- NAB2 (NGFI-A binding protein 2)
- BMP2 (bone morphogenetic protein 2)
- GLRA3 (glycine receptor alpha 3)
- ZSCAN32 (zinc finger and SCAN domain containing 32)
- FLT1 (fms related receptor tyrosine kinase 1)
- MVB12B (multivesicular body subunit 12B)
- JAK3 (Janus kinase 3)
- BMP7 (bone morphogenetic protein 7)
- HBB (hemoglobin subunit beta)
- FASTKD4 (FASTK mitochondrial RNA regulator 4)
- STAB2 (stabilin 2)
- PLA2G6 (phospholipase A2 group VI)
- NPAS1 (neuronal PAS domain protein 1)
- RASSF4 (Ras association domain family member 4)
- TENT5C (terminal nucleotidyltransferase 5C)
- RNGTT (RNA guanylyltransferase and 5'-phosphatase)
- HOXC5 (homeobox C5)
- LOC202181
- GPR135 (G protein-coupled receptor 135)
- JUND (JunD proto-oncogene, AP-1 transcription factor subunit)
- OPA3 (outer mitochondrial membrane lipid metabolism regulator OPA3)
- WNK1 (WNK lysine deficient protein kinase 1)
- PTPN12 (protein tyrosine phosphatase non-receptor type 12)
- LAT2 (linker for activation of T cells family member 2)
- ASPSCR1 (ASPSCR1 tether for SLC2A4, UBX domain containing)
- PODNL1 (podocan like 1)
- FABP3 (fatty acid binding protein 3)
- THOC5 (THO complex subunit 5)
- GRK3 (G protein-coupled receptor kinase 3)
- SEMA3G (semaphorin 3G)
- ZNF24 (zinc finger protein 24)
- SYDE1 (synapse defective Rho GTPase activating protein 1)
- KCNA3 (potassium voltage-gated channel subfamily A member 3)
- GNA15 (G protein subunit alpha 15)
- KLHL25 (kelch like family member 25)
- IGHM (immunoglobulin heavy constant mu)
- CLDN10 (claudin 10)
- PTPN7 (protein tyrosine phosphatase non-receptor type 7)
- PALM (paralemmin)
- ENTPD4 (ectonucleoside triphosphate diphosphohydrolase 4)
- PRB1 (proline rich protein BstNI subfamily 1)
- IFI44 (interferon induced protein 44)
- RARG (retinoic acid receptor gamma)
- USH1C (USH1 protein network component harmonin)
- PHLDB1 (pleckstrin homology like domain family B member 1)
- ADGRB2 (adhesion G protein-coupled receptor B2)
- IL11 (interleukin 11)
- CLCN6 (Cl-/H+ antiporter 6)
- PDGFA (platelet derived growth factor subunit A)
- POMT2 (protein O-mannosyltransferase 2)
- RUNX1 (RUNX family transcription factor 1)
- KDM4C (lysine demethylase 4C)
- MC1R (melanocortin 1 receptor)
- STS (steroid sulfatase)
- MDM2 (MDM2 proto-oncogene)
- ZNF79 (zinc finger protein 79)
- FAAP24 (FA core complex associated protein 24)
- ACTG2 (actin gamma 2, smooth muscle)
- NNMT (nicotinamide N-methyltransferase)
- ATXN7L1 (ataxin 7 like 1)
- TMEM231 (transmembrane protein 231)
- TSC22D4 (TSC22 domain family member 4)
- TLN2 (talin 2)
- KRT23 (keratin 23)

Decreased expression (94):
ABCB8, ABHD8, AFF4, AGMAT, ALOX12P2, ANKRD36, APBB3, ARHGEF10L, ARID3A, ATAD2B, ATF7IP2, BDH1, CCP110, CENPO, CHML, CIRSR, CMKLR2, CPA4, CYP7B1, DDN, DENND4A, EDIL3, EMSY, EXOC6B, F3,
F7, FARP2, FBXO40, GABRA2, GJC1, H1-3, H2AC15, HAMP, HPN, HSD17B14, HSD17B8, IBA57, IKZF5, IL15RA, IPO8, KATNBL1, KIR2DS1, KRT20, LIMS2, LMNB1, LMO7, LOC100287590, LRP3, LRP5L, LTC4S,
MMP10, MMP9, MTSS2, MUC3A, MYLIP, MYOZ3, NEUROD4, NKX3-2, NOCT, NOL12, NPFFR1, NPM3, PCOTH, PDLIM2, PLEKHO1, PRB3, PSMB9, QSER1, RAC3, SEMA4D, SIX3, SLC9A1, SYCP2, TAF4B, TEDC2,
TESK1, TINAGL1, TRMU, TRPC5, TUBA3C, TUBB2B, TUT1, USP5, VNN1, VPS37A, WDR18, WDR62, WFDC2, WNT10B, ZBTB22, ZNF253, ZNF358, ZNF770, ZXDB
